# CPC002 PC3 24H-wiskostatin-10.0

Organism: Homo sapiens
Source: Enrichr library LINCS L1000 Chem Pert
Set type: genes differentially expressed after treatment with a drug or compound
Resource: https://clue.io/

Up-regulated or higher (14):
CEP72 AURKA IGHM NAXD CBFA2T2 CRISP1 ITPR1 ARHGAP28 COPS8 DSG2 NOTCH1 CA12 SMC1A DBH

Down-regulated or lower (2):
ITGB5 SPEN
